Organism: Homo sapiens
Source: Harmonizome dataset LINCS L1000 CMAP CRISPR Knockout Consensus Signatures
Set type: gene perturbation
Association: gene-gene associations by differential expression of gene A following perturbation of gene B
Measurement: gene expression by L1000 assay

Increased expression (249):
SSBP2, S100A8, S100A9, TPM4, FABP7, HSPB1, SELL, CRYAB, XPO7, NEBL, KRT7, LYZ, MAL, FHL1, S100P, CARMIL1, NRCAM, CTSS, NLGN4X, PDE8B, PEG3, GATM, PRMT1, ID4, TCIM,
ERAP2, NUDT9, MAGEA3, TSPAN31, GPM6B, ATF3, GAP43, KYNU, CNR1, LCP1, FAR2, DLST, CTSC, TNNC1, LTF, LAMP3, STXBP2, CD200, RARRES1, SDC2, LGALS13, CSGALNACT1, FLRT3, SRC, IFRD2,
SFRP1, EIF5, ROBO1, TMT1A, CSTA, BAX, ARHGAP6, RAD23B, IL6ST, TMEM47, SLN, BMP6, RRS1, ITM2A, DPYD, DMD, GBP2, MCTP1, AOX1, STOM, FBP1, DDX11, SLC7A7, CD59, CHGB,
TPM2, CRK, TLR4, TRPS1, AP1S2, PDE4B, FZD3, TIMP4, LMCD1, MAGEA12, ABCG2, DAZAP2, HOMER1, CLU, CXCL5, GPM6A, BAALC, RSL1D1, PLPBP, MED6, PLBD1, AZIN1, SCAMP1, SH3GL2, CXCL12,
TFRC, CALB1, FKBP14, MYBPC1, PLIN3, SLC22A4, DHRS2, CHI3L2, PKIA, NQO1, FOXG1, SLC39A8, AP1S1, PTPRM, SET, TPBG, EIF2S3, MGP, SPINT2, MDFIC, B3GNT2, S100A7, PADI2, EPAS1, NELL2,
RAB14, ADGRL2, B3GALNT1, ABLIM1, TRIM16, TBC1D4, FGF2, DAPK1, SELENOT, NKX2-1, BSG, AK4, TCEAL2, TMED9, FAM107A, FKBP5, LPAR6, C7, NPM1, SLC1A1, DDR2, TMED3, RPL36AL, ADAT1, UBXN7,
EBAG9, PNMA8A, SASH3, DNTT, PLP1, PSAP, DZIP1, KCNJ16, ZFPM2, TSPYL5, DEPTOR, SLC5A6, EIF4EBP1, TNNT1, F3, GABRB1, CPVL, ADAMTS5, PTBP3, RMND1, CDC42, YIPF5, RAB11FIP1, ZMAT3, GABRP,
EREG, SLC7A11, SCNN1A, HIPK3, TMEM100, B4GALT6, ASCL1, BST2, QKI, MYOT, CHMP1B, DIRAS3, RPP14, EDN3, SRP72, TREM1, BCAT1, C5AR1, MSR1, POLE3, HERC5, FXYD5, BRINP3, PROM1, LRRN3,
CTTN, SGCE, CDR2, MYO5C, ATP6V1B2, IL15, EMX2, ANK3, RCAN1, RXYLT1, U2AF1, KPNA4, XIC, PSMD5, ANP32B, FYB1, PNO1, FLI1, TFPI, ADA, ERP29, AGR2, AKAP8, VLDLR, ARHGEF6,
RFC2, MMP12, TNFAIP6, SERINC3, PRPF4, EPB41L1, HCRTR1, IL2RG, AKAP12, PNMA2, LMNB1, TFF1, SCN3A, RIPOR2, ELF1, NR1D2, TMOD1, CYP4B1, IPCEF1, PBX1, WIF1, ZYX, KLF9, PREPL

Decreased expression (248):
TXLNA SPON2 TPSAB1 HERPUD1 LSM5 JCHAIN ADO CTBP2 DEGS1 NOTCH2NLA HLA-DQA1 MFAP2 NVL EIF1AY DNAJA3 PRG2 XCL1 SCGB1D2 RRAGA SPINK1 IPO13 REC8 C4BPA KDM5D CST7
NOTCH2 PXN PTP4A3 DDAH1 NBL1 JAG1 ITIH1 MYO1D PCK1 SULT1C2 RCAN2 TM7SF2 COL9A2 ADGRF5 SH3BP4 SLC75A1 BASP1 PMEL DAAM2 CELSR1 AKR7A3 ARG1 TTR SUPV3L1 MPRIP
HPN TGFBI SFTPB TRIO IFI27 ELOVL5 MBL2 GREM1 CFTR JMJD6 CHAC1 KANK1 HMGCS1 SNAI2 CTSK ABCA2 AADAC PRKAR1A PLEC EML3 PAEP VWA1 COL4A5 CST6 DKFZP586I1420
HMGB3 SFTPA2 HOXD1 RUFY3 INHBB CDH1 PAPSS1 JAG2 CCNL2 PLA1A ARHGEF7 CALML3 VTCN1 SLC22A1 AKR7A2 IFI6 ELN A2M RNF43 BIK DPP4 MAD1L1 CLCN7 ACSL5 TMEM131
FIS1 NKG7 MLPH PPP6R2 ZBTB20 SERPINA4 DSC1 COL6A2 NPC1 MAP7 FSTL1 CBX1 MFAP4 H2BC5 FAM3C MAPK8IP3 SC5D PLAAT3 HIP1R STK39 HABP2 FBLN1 IGF2BP3 CAPN2 GBA1LP
PLEKHA5 TPST2 PPP3CA PFDN4 CNN3 GALNT3 ZNF395 CREB3L2 LRRC15 SDC3 DSP IFT25 ABCC4 FBLN2 LGR4 KLHDC10 SIKE1 EVA1B ODC1 NEO1 UBR4 CTSH IGFBP1 AVL9 NFATC3
IGHMBP2 PLXND1 BPIFA1 TIMP3 DIP2C SERPINF1 HPX E2F2 CD19 PI4KB PHACTR2 FBXO2 HLA-B SLC20A1 RIPK4 CDSN GTF3C1 TP53I11 CDCA4 SLC29A1 SCAF4 PLPPR1 COL15A1 RALB NXN
ATP5ME KLK11 ADD1 LYPLA2 F13B LSS GJA1 COMP SPOCK1 GATA2 MICAL2 FOLH1B PIAS3 GZMA TFF3 KLC1 HMGN3 ZDHHC11 CHKB PLCB3 PILRB KLRK1 PSMD4 MOSPD1 RNASE1
RUNX3 ECI2 SKP2 CHD1L ANKRD11 FGFR1 NMU COL8A2 CLGN NACAD BPHL PGRMC2 WWC3 ECM1 KLF13 DCTN3 TNK2 EFNB2 THOC6 SLC38A4 NUAK1 TOB1 ENAH LCE2B SCUBE2
DNMBP PCYT2 DUS1L CLTA H2BC12 NT5DC3 COX7A2 NPLOC4 BAAT PTK2 PUM3 CIT STC2 CPB1 ARHGAP29 DENND4B PHLDB1 KIF5B TEKT2 DNALI1 MMP11 SKIC2 DYNLT1

Set: COL18A1
collagen, type XVIII, alpha 1. This gene encodes the alpha chain of type XVIII collagen. This collagen is one of the multiplexins, extracellular matrix proteins that contain multiple triple-helix domains (collagenous domains) interrupted by non-collagenous domains. A long isoform of the protein has an N-terminal domain that is homologous to the extracellular part of frizzled receptors. Proteolytic processing at several endogenous cleavage sites in the C-terminal domain results in production of endostatin, a potent antiangiogenic protein that is able to inhibit angiogenesis and tumor growth. Mutations in this gene are associated with Knobloch syndrome. The main features of this syndrome involve retinal abnormalities, so type XVIII collagen may play an important role in retinal structure and in neural tube closure. Alternative splicing results in multiple transcript variants. [provided by RefSeq, Dec 2014] (NCBI Entrez Gene Database, 80781)
Link: https://ncbi.nlm.nih.gov/gene/80781
